Set: GSE216540 1 V 6 FULVESTRANT HUMAN
Species: Homo sapiens
Database: Enrichr library RummaGEO DrugPerturbations 2025
Study: GSE216540
Set type: genes differentially expressed after treatment with a drug or compound
Resource: https://rummageo.com/

Up-regulated or higher (928):
REM2 GYG2 POGLUT2 SPATA20 OSBPL9 SPRED3 KLK6 VWA5B2 DCP2 DUSP6 TTC12 TNS2 CD47 SLC49A3 TPM1 EBAG9 NT5DC2 ABCC5 RAB43 MAGEH1 IFT52 MED9 ZNF219 TMX4 ITGB3
CREM ZSCAN18 SNX1 PTPRE PSG5 F8A3 DHRS11 NAA60 COPS8 DENND6A PCDHAC1 CERS4 ST8SIA1 RBP5 PHAX RNF214 HOXC13 ANXA6 STIMATE FLT4 PAIP2 LRRC20 SGCB RPN2 GSTM4
DNAAF8 SELENOT ZNF696 GALNT17 TGFB1 PTPRU UBB GSTP1 TPD52L2 AMIGO3 SYT9 MGAT4B TMEM74B GAS7 PRSS23 FMNL1 KLHDC7B BLCAP ZNF572 F2RL3 DISP2 TSPYL2 IRX1 ZDHHC8 MAPK7
CES2 ASRGL1 NXPH3 KLK10 OR52E4 AP3S1 TEX9 ANKRD49 GPALPP1 UBAC2 SMYD2 DNER RECK LUM DNASE2B HOXB4 TIMP2 SLC22A17 PSMD2 IGFBP4 TMEM86A RAB1B PIGU ADSS1 NECTIN3
TDO2 LRRN2 CTSZ SIRPA CDR2L KPNA1 HOXC6 ACBD7 NECTIN2 PLEKHB1 TUNAR TOMM34 PGAM2 ANKRD30B KIF7 TBX6 NXPE3 RTN3 KCNC1 KCTD2 ARHGEF25 PIGZ BNIP2 SIMC1 ALDH7A1
PLAAT3 PHYHIPL CBARP SPINK13 ADAMTS10 TLN1 ZPR1 GPX3 PDE1C SDSL ZNF738 HSD17B12 TTI1 SORBS3 GSTM2 IRX2 RINL MANEAL APTX MAPK9 NMT1 ANKRD10 HSD17B4 EIF5A2 ARHGAP45
B9D1 ARL4D DBNDD1 C5orf46 DZIP1L TMEM198 NRCAM TSC22D1 ZNF329 CTSH OSER1 ADD1 TMEM26 LRRC14 PLPPR2 ASB2 CAPSL RAB5C PROCR SPSB4 FAM228B GGH BMPR1B C8orf48 PYGO1
GREB1 CGGBP1 EXOC3L1 SPINDOC PSG8 EME1 SARDH GJA5 MAP1B AIFM2 SDC2 FAM219A DRC3 ACSS2 SIAE CBLN3 RARA CANX C20orf204 RAMACL TSPAN7 RIPPLY3 PARP3 B2M GATA2
NBPF8 DNAAF11 SCARA3 SMIM3 ARMC8 PCDHGA11 PIGX EFS CERCAM WTIP DPP3 PUF60 TMED7 GMPS MICU2 DNM1 DDAH2 ELMO2 GNAI2 CHST14 TIAL1 UBA3 SERPINH1 PCGF2 RGL2
ABHD6 DNAJB11 GRINA MCC CCDC50 GNMT PPP1R2 ZNF43 DBNDD2 FAM240C THBS1 VPS52 MASTL PLTP CALCA INSIG2 CES3 ALOX15 FRMPD3 PTPN14 MGAT5B ZBTB18 CHST3 MTMR2 CCNDBP1
TBL1XR1 BEX4 RIMS4 SAP30BP DYNC1I1 ZMAT2 FAXDC2 FOXI1 TUSC3 ADGRB2 LMNB2 UGGT2 APEH SPPL2A SNX7 OLIG1 DHRS12 DNALI1 AP2M1 RPP14 ATP6V1G2 SDHD NHERF4 GABRQ TUBG2
PDIA3 PLEC ZNF362 TFDP2 IGFBP2 SLC25A35 FZD2 RBM38 ZNF229 SERP2 TENT5B SEPTIN6 SLC27A3 CNTNAP1 USP51 C18orf32 LRG1 TCFL5 KRT15 AP4S1 GID8 STK17A COPS3 TNFRSF12A PCNP
ARHGAP39 SMAD7 PAQR4 UNK PCDHGA3 PNMA8A ZNF211 RAB7A KIF25 LRCH3 AP2A1 DYNLRB1 ABCC3 TP73 RTN2 YWHAB NALF1 ARMCX2 DIO3 DVL3 SHISA4 MRPS22 CANT1 JPT1 EOGT
ATP8A2 CWC15 LCMT2 LXN ABI2 PLPP6 LY6D MUCL1 ZNF175 EFNB1 PHF21B PGAP6 TSPAN4 ABHD15 WWOX ADRA2C BEX3 IL36RN RTF2 HLA-DQB2 SGSM2 NSMCE3 RPS6KL1 ZC3H3 SCGB1D2
CCNJ CDS2 SELENOK ALOX5 DCDC2 UBE2R2 BCAM CBFB TMT1B PYROXD1 LGALS3BP NDST3 IFITM2 PRTG PTCHD4 ATP6AP2 PRAF2 HPN LIPF CRMP1 NELFCD NUDT18 CACNG2 CIMIP2C TDRD10
RHOQ KATNAL1 JHY CLN5 SPART RNF130 MTCL2 SUGT1 ADCY1 KLHL3 OR51D1 GNA15 TRIM16 DIDO1 KIF26A C8orf82 CCNG1 CPNE9 ALKBH3 KRT14 NFIA TMEM11 MED4 CHST15 TCEAL6
LAMTOR3 CBLN2 TIGD5 PCDHB10 AARD PRKCD CRAT WNT5A ACTL6A PRR36 UIMC1 RAB39B IGDCC3 PLAAT1 RGS12 ZFTRAF1 ATOSB ABCF3 SLURP1 PARL MROH1 UGT1A6 ASMTL ATF7IP2 PCID2
DHRS7B EFCAB12 NHERF1 GRB2 TUBG1 TXNDC15 SIVA1 SOX3 FXYD5 CHRNB1 SULF2 WBP2 PCYT1A GPSM3 FAM131A TPGS1 ZMYM5 SERPINA1 LMTK1 MAP3K7CL TSPAN17 GPR27 CD99L2 CSNK1A1 PXMP4
PCCB SPATA24 MBD4 CDC16 KLHL9 BEX2 PTPRB EMP3 ST6GALNAC2 RAC2 FN3K ACE TESK1 OGG1 TMEM107 NOSTRIN MLF1 ADH5 CD36 SLFN12 GINM1 CFAP210 CTSB EXT1 ZNG1A
TNK2 PIGT ZNF599 NEK8 MGP TUBB3 ITM2B ZNG1E TEKT4 DKK1 FGFR3 RET CDK2AP1 MRAS FKBP10 MAP6 PCDHA11 GRHPR KREMEN2 C5AR2 SEC22A SOAT2 MT1G CAMK2N2 CHMP5
GSTM3 ARMC5 ATP6AP1 ATPAF2 LZTS2 SUMO2 HOXB6 SLC9A7 NINJ1 CLCA2 TSPAN31 LLGL1 SLC46A3 GPC1 PADI3 KCTD6 FADS2 DNAJA1 CST3 DCAF11 ACBD4 WWC3 PMEPA1 UBE2A PRR3
TUBA1A C8orf33 ACD SHMT1 PRIMA1 DOK7 AAR2 HNRNPUL1 P3H1 NPY1R PHYH POTEC SPATA2 SACK1D AURKA C1GALT1C1L TENT5A MYEOV IL1RAPL2 MICB TESK2 GNAS ARMC7 MYL12B TMEM92
NKX2-8 SLC12A4 PRELID3B RNASE7 SYS1 CNN3 FANCG PAX2 CNKSR3 VAX2 NKX6-1 FZD6 RBPMS2 SLFN13 COMMD10 CDC42SE2 SCAMP5 HACD4 DEDD2 SAR1B ZNF114 TSPAN5 TMPRSS6 FAM78B CNTN6
ARID5A MYNN ARHGEF40 F8A2 REEP5 EOMES EVC LOXL2 ATP1A3 F8 CYRIB BIVM PLXDC2 EGFLAM SLC43A3 FSTL1 MACIR ZNF726 NANOS1 SPECC1 JPH2 MATN2 PRNP NAXD SLC25A51
CALR CISD3 RPSA2 TMLHE PDIA6 SNX21 KRTAP3-1 ARHGEF39 NUCB2 THNSL2 CREB3L4 PRKACB ZNF135 TTC1 ATOX1 NRSN2 OLFM1 B3GNT9 SLC22A15 RSAD1 ALG9 CYP4F2 FAM135A CRHR1 MARCHF9
RABL3 WASHC3 CABLES2 TCEA2 PRICKLE2 KCNAB2 MAGED2 CD24 APOBR RBP1 SIGLEC15 SLIT3 SHB SEC61A2 ETF1 APH1B MTRFR B3GALNT1 SKAP1 MYOZ1 ARMH4 GSTT1 CBLN1 SPCS1 PKIA
PFN2 ACSL5 MAP2K4 TLCD5 OLFML3 IFT57 CHD3 FRS2 TMPRSS4 ALDH3A2 MAB21L4 TEX15 SRP68 F7 SCRIB EMILIN1 HOGA1 HLA-DQA2 MBOAT7 MACROH2A1 STMN4 HID1 IFI27L2 EPHB3 NPTXR
ALDH3B2 SIDT2 C5orf15 SH3BGRL DEMA1 RBM7 EID1 PACSIN1 RASD1 SLC16A2 GRAMD2A FBXO44 TUBB4A PCDHA5 BCL7A IFT70B YWHAQ MYL6B UHRF2 CHST8 RAB18 PRR15L SLC4A11 NATD1 MB21D2
DEFB1 TINF2 UNC5A SLCO4A1 HEXIM1 FZD4 ACTA2 SCCPDH SPATC1L ZNF470 TECR SPA17 MAP3K3 PLEKHG2 SRC ZNF486 OSBPL3 CXCL1 TOM1L2 COLQ CRISP3 COPS2 LMAN2L RECQL4 S1PR3
SNN PPT1 CABP4 BRD3OS UPK2 NPEPL1 TOP2A BLOC1S3 DSCAML1 SORCS2 MPHOSPH8 ORC3 TKT TP53I3 CALML5 SPTSSB ZNF582 DLX4 SMU1 SULT1A1 CLDN1 SPTSSA PDHB TRIM41 SYT17
C11orf71 SCGB2A2 UBL3 SSR3 LGALS1 HLA-DRA OGFR PDGFD FOXI3 SCGB2A1 NOVA1 GSDMD ITGA3 USP11 OBSL1 DERL1 RNASE12 PSORS1C2 INSM1 PDE12 ATG3 B4GALT7 PPP1R9B CSTF1 RAD51D
SYNPO2L ZNF34 BCL11B RGS19 SEZ6L2 PLEKHH3 MAGEF1 ARHGEF17 RSRC1 TM9SF2 SLC9A5 PRICKLE3 MAP3K11 GNG10 PRKCA ZFP28 ETNK2 JRK RNF121 TFE3 ACTBL2 CLSTN3 MOB1A RNF114 MAPK12
RNF180 FCGRT NUDT4 ELOVL3 PGAM4 CRISP1 RAB22A POTEI YOD1 ARF4 DMTN MUSK GRAMD2B IRX6 ERO1B TRIM13 SLC45A4 MAGI2 PIH1D2 KLK13 PCDHGC4 WFDC2 EEF1A2 TSKU FDXACB1
FBLN1 MELTF RBM23 FLNA ENTREP1 RRAGA ZSCAN1 TNFRSF10C ZNF287 ALKBH5 SIX2 ZNF257 CASKIN2 HTRA1 CD74 CRELD1 GBA2 TMEM41A TCEAL2 CHMP4B PDK2 GNAT3 HMX2 CACNA2D3 FYTTD1
AGRN TRAPPC9 PSMD6 UBAP1 ZNF350 CLXN ADPRHL1 SULT1A2 GAS6 KCNK7 CD59 ARL6IP5 DRG2 MRGBP C9orf85 NUDT7 ZNF439 HOXB3 ZNF730 TVP23B NT5C1A GPC4 GASK1B PSG4 APLP1
DCP1A EMC3 CYP4V2 GLT8D1 ACSF2 STARD3 SFXN5 MNS1 EFEMP1 DENND2C DRC9 LSR SPMAP2 HPCAL1 ZFP41 PAFAH1B2 DCUN1D1 TK1 ZNF503 KHDC1 PLCD3 SNX24 FGD5 LOXL1 MSX2
HFE CDPF1 MIMS2 DCBLD2 CLCN2 AK3 NXN JAK2 ZDHHC2 UBE2D3 COL5A1 SMOX SEPTIN8 SEC62 TCF7L1 STXBP1 PREX1 ERC2 SLC4A3 RPF1 SLCO3A1 PHF10 HDAC3 AMPH CPE
EIF2B5 FLOT2 IFITM10

Down-regulated or lower (954):
KHSRP, OPLAH, INTS12, RNF145, TEX47, TRIB2, NUS1, MRPS2, DNAAF5, ZNF777, LZTR1, SLC34A2, AP4M1, MYC, PDE4DIP, ASH2L, MAPKAPK2, FUT2, FZD9, FOXN3, SLC37A3, SERBP1, SYT7, MPZL1, PLEKHG4B,
POLD1, VASN, PTK6, CREG1, AHCYL2, PCDH20, ARL4A, TNFSF18, L3MBTL2, KRTAP5-4, SLC2A13, SLC9A7, NARS2, RNASEL, GCLC, TMTC1, CNDP2, MAPRE2, BUD23, NRAS, RASAL2, MYO10, BMAL2, TDRD1, CCL22,
POC1B, ZBED3, CIZ1, CNIH3, TWF1, SACK1F, SPNS2, ZNF483, TMEM254, ATP9B, NUB1, ALDH1A1, LTBP3, PGGHG, PODXL2, ARPC1A, PPM1K, SEC31A, SELENBP1, IGF2BP2, CRYBG2, ARHGAP1, UGT2B7, PITPNB, SDAD1,
HADH, SMARCAD1, LIMK1, NAPG, CPNE7, YWHAZ, VIT, SLC25A37, GRSF1, ZC3HC1, NANS, AP1B1, LPAR1, RASAL1, MED21, ABCF2, TPM3, KIAA0513, SERPINI1, TMEM183A, GPHRA, RRAGD, TMEM209, ILF2, MAN1C1,
CFAP73, TM2D2, GREB1L, STMP1, ATP8A1, PLPP5, CKMT1A, YBX2, AMMECR1, IFRD1, NOA1, SNX18, ETFA, HIBADH, PSMD4, KANSL1L, TXNDC5, NHLRC3, COX15, MT1E, RASSF8, CDC42EP3, DENR, TNFRSF25, RBFOX2,
KLF11, GTF2E2, PLBD1, FKBP14, GMDS, EEF1A1, STAT5B, MRS2, TSPAN12, SBF1, ATAD3A, SLC39A8, CDC42EP1, DNAJC22, ARHGAP6, ZNF541, SND1, CXCL10, BACE2, NXPE2, SYT13, TMEM164, NDST4, SDR42E1, PLEK2,
ADAM9, HEY1, LSM1, STRBP, GJB3, GALNT12, PRKX, DCBLD1, EIF3D, SRD5A1, SNX6, MANSC1, RBM20, BET1, BAIAP3, SURF6, GTPBP1, MRRF, GGCT, GAB2, ARTN, TMEM94, AP5Z1, SFXN2, AFAP1,
ZNF277, TSPAN6, SLC25A25, ATIC, BCL2L14, MAPK10, AIMP1, SRMS, FASTKD4, RAB12, VDAC2, CREB3L4, BRD9, XG, RSL1D1, GRAP2, GTF3C5, RPL36A-HNRNPH2, GALNT18, SPRED1, MYO1D, CDKN2B, ZC3H8, MRPL37, FGFR1OP2,
P2RX2, NOB1, EPHA1, CACNB3, FKBP7, SLC25A13, FOXP2, C1orf174, SH3BGRL2, POC1B-GALNT4, HNRNPA1, TMT1A, REPIN1, PPP2R5C, NEK6, TMEM33, VPS26B, MARCKS, ALDH3B1, PMVK, SDHA, KRABD3, RAPGEF3, PABPC1, ITPK1,
PRKG1, SLC27A4, ZNF783, SERHL2, PLEKHG7, NAP1L1, SLC11A2, SEPTIN3, TELO2, TMPRSS3, RETREG1, HES2, TMEM184B, BHLHE41, CDK5RAP3, TIAM1, DERL3, AATF, MTHFD1L, PPP6R2, GALNT15, TUSC1, FAF1, BCR, SPATS2L,
NRIP3, ICA1, NIPAL2, PROSER2, MRPL13, DLGAP3, MRPL44, CALU, TGM3, NAAA, ST6GALNAC1, TBL2, ALDH9A1, HOXD3, PABPC4, HMGCL, RFX2, TMEM68, YKT6, MTDH, ADGRL2, MAPK8, NLN, NUP188, CHFR,
ATP2C2, FOXA3, TUBB2A, HOMER3, RABEPK, CORO2A, HS3ST6, AKR1C1, PRPF31, GPR157, BAG4, NUP205, CLUH, NT5DC1, ISG20, UBE2Q2, KLF5, CHST10, RGS22, JOSD1, SFTPA2, ENTPD3, TSC2, C9orf152, GTF2IRD2B,
SNX5, PHLPP1, TNPO3, GALM, GBGT1, UTP25, BAIAP2L1, CHST9, BRF2, SRSF8, OARD1, FABP5, C1QTNF6, TIMM44, PNCK, TTC7A, ZNF619, PTGR3, LNP1, SRP72, RBM18, TPD52, ACADL, LEF1, KRT19,
LENG9, SLC35E2B, RNF152, PSMA8, MAK16, ICAM1, STK38L, RPP25, TMEM62, GNPNAT1, NPAS2, SSTR5, IL11, CDH5, IL18, RORB, HDGF, DDHD2, LNX1, NAP1L5, TTLL12, FAHD2B, ACADM, RAB11FIP1, DNAJC2,
VWDE, SLC4A2, ATOSA, STYK1, RDH13, TIMM9, ACP6, UBE2K, PTCD1, ERLIN2, SLC50A1, AGK, RMDN1, INPP5B, PRPF40B, SRRD, PMPCB, CEACAM5, ETFRF1, PARP8, RTL8B, RFX8, ELF5, DNAJC12, MTERF1,
TRAPPC12, SLC8B1, RPS6KA3, TSPAN3, TMEM168, CYP39A1, KRCC1, SNUPN, RPL3, ADAM15, CYB5R1, EIF3E, NAIP, ANTXR2, C2CD4A, CDKN2A, KEAP1, MEIS2, AMN, EVL, FCHO1, NKX3-1, TRAP1, CCDC88C, MICAL1,
ELF3, PITHD1, EIF2D, ADH1C, FZD1, NLRP2, HOXD4, XPNPEP1, PRELID3A, RBFA, NADSYN1, MSTO1, ABHD3, HGD, RRP1B, ADRB2, CTTN, RPL7A, UAP1, PLPBP, RCOR2, STYXL2, ATOH1, PGM1, KCNS3,
RNF185, ROPN1B, YWHAH, S100A5, MAPKAP1, PPFIBP1, IKBKE, IFT56, ACAD8, LHX8, CCT3, KLHL13, PDLIM4, TBL1X, MICALL1, DAB2IP, CHPF2, CSAD, UCP2, RRP7A, SLIT2, EPHB4, TNNI3, UQCRC2, RINT1,
MAP3K6, PICK1, TGFA, DUS4L, KLRG2, PAQR3, FCHSD2, PDE7B, CARD10, ACVR2B, FRK, KARS1, RIOK1, GNB4, LRRC10B, AWAT1, FSCN1, THOC5, SMPDL3B, AKR7A3, RNF220, ZFHX4, CS, ETFDH, TFAP4,
TNFRSF11A, KYAT3, GRID1, SLITRK5, ZBTB14, ATP6V1C1, GPATCH4, CBX2, CPT2, TMEM144, LDHD, SCARB2, GOLGA6L9, HLF, RAB3D, BPNT1, PI4KB, SCFD2, LIAS, URI1, SERPINB5, RERG, ZNF397, SLC12A6, PPP1R14C,
BZW2, GJC3, RCC1, TEKT2, PKP3, CNKSR3, TPGS2, TRIM68, LRRC37A3, ASAH1, BRD1, ALG1, MIA3, ALDH18A1, MRPS35, CYREN, CGREF1, CHTF18, WLS, ARHGAP10, SYTL3, FAT1, PLA2G4E, C1orf198, ZFP37,
QTMAN, LARGE2, MYO18A, PYGO2, MTURN, FYCO1, HIPK2, SYTL4, AKR1C4, PRXL2B, NVL, SYT3, RRBP1, PRKAG2, RSBN1L, POLDIP2, NUP54, ATXN7L1, TARBP1, CEBPD, GOLT1B, PMM2, TPO, PDSS2, COX19,
HIP1R, TMPRSS11E, SLC35D4, TMEM117, QTRT1, PMAIP1, TFR2, CCDC91, ADAMTSL3, TTC9, SHANK3, IMPACT, RUNX3, AZIN1, COLGALT1, RAB31, PROSER1, CCSER1, VPS45, RIPK3, RPL14, RGS14, ACADS, SLC26A7, GGA1,
HLA-DOB, NSD3, BPGM, RNF144A, MYD88, INSR, CYP27A1, SLC26A9, PFKM, PLEKHB2, ORC5, SSPN, RNF138, TENT5D, NKD2, RAET1E, RAB13, TES, TMEM39B, HMGB3, CPSF4, PLG, NUDT9, DKC1, CYP2J2,
PDE9A, TBC1D2B, LRRFIP2, NCCRP1, SLC44A4, ZNF844, RARRES1, TNFRSF1B, EVA1C, RPS3A, SERPINB8, PDXDC1, SMARCB1, CCDC146, ZNF587B, GALNT1, ACO2, LIMS3, BPIFB1, BMAL1, POT1, HADHB, KDELR2, TRPM4, SFI1,
THSD7A, SOX11, PIK3C2G, EEF2, CAMK1D, RPSA, ASCC2, SPDYC, SCOC, DAPK1, PTK2B, LRFN3, TRPV5, AKNA, COMMD8, CRCP, MAPK6, ERGIC2, MLLT11, SMIM30, GOLPH3, LAMC2, RAB27A, MAD1L1, APCDD1,
SLC34A1, B4GALT2, TENM2, LAPTM4B, NDUFA5, TAF3, PRKCE, GSTK1, CERK, P2RY6, STK26, ATP6V1C2, EPRS1, GPR37, PGM3, BARX2, TSPYL5, RNASE4, EIF4H, BTN3A2, CCNP, PDIA5, BCDIN3D, VAMP1, SLC44A5,
XK, SMAGP, NDUFA10, MEST, ZBTB7C, GATM, GUCY1B1, PLEKHA2, ZNF862, CKMT1B, TADA2A, MFSD2A, ZNF746, CPPED1, BZW1, ELP2, SINHCAF, MAP3K8, CAPN9, RMC1, KCNK1, CHURC1-FNTB, LY75-CD302, TBC1D13, APH1A,
RASGEF1B, TOM1, SYBU, FAR2, RTCB, RABL6, RYK, TMEM45B, ZDHHC1, ASL, ESRP2, TOP3B, TTC39C, PSMC2, OPN3, CHCHD3, XRCC6, HOXD8, CARD6, USO1, GABPB2, LGI2, GUCY1A1, TUBA1C, SGSM1,
B3GALT5, C1R, SBDS, ANKRD54, RBM28, FBXL16, MLXIPL, MAFF, RABGAP1L, IQGAP3, IDH1, GLI3, HUS1, XYLB, SLC29A1, RNF212, PAFAH2, GATA6, HADHA, KLHL8, H6PD, DHRS7, MARK2, RPL12, CYSLTR1,
IL20RA, ABITRAM, C17orf58, NIPSNAP1, HDAC9, GNAI1, CASP2, CRIP3, CTSC, RGPD2, TMEM165, ANG, ACSS3, CHEK2, COG5, CLCN5, ALDH2, CGN, SLC17A5, CTSV, FBL, EPS15L1, GPAT3, SPATA6, EXOC4,
SNX8, CEACAM1, NT5C3A, ADSS2, TRAF3IP2, EIF4EBP1, MSL3B, USP3, STK39, RAB4A, IDH3A, PTPRF, GFPT1, UPF3B, SCAND3, OVGP1, GORASP1, MKRN1, SDR16C5, M1AP, B3GNT3, EIF3B, TOX3, CTDSPL, LRFN4,
FTCDNL1, METAP1D, FUT6, COQ2, DESI2, PHGDH, PRMT2IP, PGM2, CCN6, ABCB8, SETD9, PADI2, SLC16A6, SLC30A9, RPL9, H2AC25, PPFIA3, RPL36A, NRN1, LAD1, ESPN, NDUFS2, HS3ST5, GNPAT, KLF8,
DEGS2, EEF1G, ESF1, NEU4, CDC50B, RIMS1, SGSM3, FBN1, ZDHHC9, AMPD2, TRIQK, PPIL2, ANO9, SAPCD2, SLC10A7, CAAP1, SMPD3, NT5DC3, EZH2, CNOT11, CLDN12, MMS19, STEAP4, GPR35, CACNA2D1,
TARS2, LRRK1, ASB13, ENTR1, TMEM182, ADH7, SMAD9, RBM6, GAL3ST3, SPAG17, ADSL, SMURF1, RNF183, ABCC10, CLMN, HDAC1, RPL15, NOXO1, NOP53, CCNO, CAMKK1, MFSD12, OAT, KDELR3, AGMAT,
EIF3L, PTBP3, PTAFR, IL12RB2, SGPP2, ADGRA2, SLC45A3, MS4A15, CDK18, FAM24B, PAG1, EHD3, VSIG8, DAPL1, XPNPEP3, CKAP4, TATDN3, GLMP, NGEF, FYB2, MDH2, PTGES, PELI1, TCAF2, SEMA6C,
DECR1, PKN1, ZMYND12, SGPL1, HEXB, TNFRSF4, CMPK1, DPH5, KLF4, MORC2, RHBDD3, RPL5, CABLES1, ZNF385B, BDKRB2, ERICH3, TRIP4, POF1B, OSBPL8, MAEA, POLR1F, PFKL, APOBEC3D, CDC25B, TECPR1,
AVEN, PLS3, AKR7L, GADD45A, ACAA1, LDLRAD3, STEAP1, CTDP1, GNL2, HILPDA, RPGRIP1, RPL4, PHKA1, DNPEP, NUDCD3, ATAD3B, ENTREP3, LDLRAD4, TAF1C, IRAK4, CSNK1E, STRADB, RDH12, TNFRSF19, KLHL22,
PFKFB2, MTAP, SLC9A9, UPP2
